NDUFB6
Homo sapiens, Harmonizome dataset LINCS L1000 CMAP CRISPR Knockout Consensus Signatures

NADH dehydrogenase (ubiquinone) 1 beta subcomplex, 6, 17kDa. The protein encoded by this gene is a subunit of the multisubunit NADH:ubiquinone oxidoreductase (complex I). Mammalian complex I is composed of 45 different subunits. It locates at the mitochondrial inner membrane. This protein has NADH dehydrogenase activity and oxidoreductase activity. It transfers electrons from NADH to the respiratory chain. The immediate electron acceptor for the enzyme is believed to be ubiquinone. Alternative splicing occurs at this locus and three transcript variants encoding distinct isoforms have been identified. [provided by RefSeq, Jan 2011] (NCBI Entrez Gene Database, 4712)

Link: https://ncbi.nlm.nih.gov/gene/4712
Set type: gene perturbation
Association: gene-gene associations by differential expression of gene A following perturbation of gene B
Measurement: gene expression by L1000 assay

Increased expression (249):
BCHE, NFKBIE, XIC, STC1, CHP1, PLAT, TFPI2, BTG1, SLC38A1, TNC, PLK1, TPBG, MGLL, NPEPL1, ITM2A, TGFB1I1, CAPN6, DYNLL1, SLC25A13, SFRP1, BRD2, EDNRB, AKR1B1, SMC1A, FLRT3,
IL7R, PIN1, STK26, MMP9, GATA2, CST3, CCL19, MAGEA3, MAGEA12, IER5, LOXL2, DEGS1, BEX1, CCND2, SLC39A6, TYROBP, DES, LSM5, SDC2, PHLDA1, ADGRL2, CSRP2, SPRY2, LAMB1, PCP4,
BASP1, TENT5A, SMTN, RTN2, NFATC3, SRF, ABCB1, GOLGA8A, CNN1, ESR1, YWHAB, IRS1, WASL, VASP, HMG20B, ACTC1, PKM, SMAD7, GPNMB, PDLIM4, SRC, BCAR3, OLFM4, CXCL1, MATN2,
DMD, AP1S2, BRD4, ACTG2, PRDX2, CTSW, STAP2, CACYBP, KCND3, TGM2, SKP2, ST3GAL6, TGFBI, CTSZ, TMEM47, NIP7, PUDP, HLA-DQA1, IGFBP1, EFHD2, ABCG1, ABHD6, TES, GNE, MAP1B,
EIF1AX, TBL1X, KLHL23, PSD3, PIK3R1, CCND1, COL4A6, AGRN, F2R, TOX3, NFAT5, ANPEP, UBE2G2, HSD17B2, PSMB8, SERPINA7, CCNA2, GLS2, NPTX1, CDH2, MAMLD1, PLXNA1, ENC1, REG1A, FABP1,
COL4A5, LOC283683, PDZRN3, SLC29A1, PID1, ZBTB16, ATP5ME, LITAF, NBPF10, SERPINA1, G0S2, UPP1, LEFTY1, SALL1, COL7A1, CSK, CCDC86, AUTS2, CDC42EP3, STUB1, GPSM2, MET, DUSP12, STAG2, CNPY3,
REG1B, SH3BGRL, ZBTB18, PROM1, HNRNPUL2, ADGRG2, AMOTL2, TRIM44, CBX6, KCTD14, SF3A2, PSMD2, ZNF91, SYNM, TUBA4A, LGALS13, TNS3, STARD13, S100A11, WIF1, SLIT2, TIMM13, ZBTB1, RTL8C, CDCA4,
POLR3K, CCL4, ZBTB38, DDX27, EHD4, BMERB1, FZD2, MYLIP, SASH1, ZYX, SYNJ2, ZNF124, NSDHL, SAA4, SUN2, ZNF185, PFDN2, AGPAT5, PRKCB, CLDN1, RAMP1, PTMS, DLG5, AKR1D1, SLC24A3,
ZFP36L1, BCAS1, HP, AOPEP, DNMT1, NEFH, ETS2, TLCD3A, RNF4, L1TD1, TFAM, MITF, CIAPIN1, GSTM3, HGF, FJX1, FGF13, CYP2B6, POLR2A, SF3B4, HAMP, MEOX1, ADAMTSL3, HLA-DPA1, PROCR,
PIPOX, CES1, TSPAN13, DEFA5, HS2ST1, CLEC11A, CAMKK2, GTF2IRD1, ID2, PPM1H, A2M, SLBP, PPP1R14B, CITED2, TUFM, THBD, WASF1, SH3BGRL3, AFG2B, NEAT1, DNPH1, DDX3X, STAT3, PFN2

Decreased expression (250):
RPS4Y1, ADI1, CHST15, CASP10, DEPP1, JCHAIN, EPCAM, SAT1, LTF, ADM, ABHD4, EIF1AY, MALL, AQP1, KDM5D, UCHL1, SIRT3, ASS1, ECM2, DAPK1, BHLHE41, KRT19, ISG20, SELENOP, IFI27,
BMP7, CFI, FABP4, DNTT, SOX9, SMCO4, CHI3L2, CHPT1, SFRP4, MAP7, TACSTD2, FABP5, DSP, FXYD3, ADD3, GALNT3, SPON1, VCAM1, SLC16A1, NTRK2, CLDN7, CLIC5, SERPINE2, AMDHD2, AKR1B10,
ARHGAP12, PRKAR2B, RCBTB2, VLDLR, TLR4, SEL1L3, ATF3, THBS2, CXCL13, PRR7, DNAJA3, H2AC6, CFB, AKR1C3, MSLN, CRABP1, SH3TC1, PDZK1IP1, GAL, MZB1, CD55, HMGCS1, ITGBL1, SPRR3, SLC15A2,
YBX3, CLU, PON3, ZFP36, ANOS1, TP53I3, DENND2D, TSPAN8, IKBKE, DCN, TJP2, LXN, C1S, SYNPO, KRT6A, CEACAM5, GIMAP6, C3, RSAD2, ABCC4, OPTN, S100A7, PDGFRL, CMAHP, CSTA,
RNASE1, MAGEB2, CEMIP, SLC2A5, HOPX, F12, CYP1B1, LRRC15, NDFIP1, AKAP12, MYB, CASP8, CD9, MLF1, MDK, RTP4, CXCL5, ZFP36L2, LY96, PAPSS2, EXOC7, GSDMB, BLVRB, MTMR11, DNAJC12,
RBM38, GFPT2, SPINT2, RHOC, SCN3A, IKZF1, LPAR6, MYH10, MXI1, AUH, TMEM140, SPARCL1, TM4SF1, H1-2, TRIM22, COG5, PTP4A3, PCK1, KDELR3, SH3YL1, ABCA8, TXNDC9, CLDN10, CDH6, PLSCR4,
SLC4A4, TNFSF10, KLF4, TREM1, ST14, EGFL6, POU2AF1, STK10, S100A10, KLK8, ESRP1, ETFB, RBM47, CLCN3, ELF3, DHCR24, PTHLH, SFTPA2, PELI2, PCSK1, COLEC12, DCUN1D4, IL15, NPR3, IGFBP2,
MME, GOLM1, ATP2B4, SLC25A20, GRB7, SCGB1A1, ABCG2, DRC9, C5AR1, SPTLC1, TKTL1, SLPI, BPGM, MTUS1, SAR1B, MICB, GMPR, BAMBI, ALDH5A1, NUSAP1, SDC4, USP9Y, CYB5A, PKP2, WT1,
LMBRD1, VAMP8, CLEC3B, ALDH3A1, TCF7L2, PLXNC1, HTATIP2, NEK7, USP18, GCH1, PTPRN2, MAT2B, SPRR2B, EXTL2, LMCD1, INHBA, FIS1, SP140L, ALDH1A1, ARHGEF3, NPL, MARCHF8, SUPV3L1, EAF2, PTBP3,
FAM30A, MTCL1, ZDHHC6, LOXL1, F5, NDUFA8, CCNG1, KIF1B, C1R, DPYSL3, TRMT2B, FUT8, MSMO1, IDH1, CXADR, P2RX4, CLDN8, CDH1, MPP1, PCNA, COL10A1, LPIN1, THEMIS2, ALOX5, MBOAT2
